Gene set: 9hr cycloheximide (part 1 of 2)
Species: Rattus norvegicus
Database: Enrichr library TG GATES 2020
Set type: genes differentially expressed in rat or human cells and tissues after a compound
Resource: https://toxico.nibiohn.go.jp/english/

Genes (6127):
2810025M15Rikl, 4933427D14Rikl, 6430548M08Rikl, A1cf, A26C2, A3galt2, Aaas, Aadac, Aadat, Aagab, Aamdc, Aars2, Aasdh, Aass, Aatf, Abat, Abca1, Abca2, Abca3, Abca5, Abcb10, Abcb11, Abcb6, Abcb8, Abcc2,
Abcc4, Abcc6, Abcc8, Abcc9, Abcd1, Abcd3, Abce1, Abcf1, Abcg1, Abcg5, Abcg8, Abhd1, Abhd10, Abhd12, Abhd14a, Abhd14b, Abhd15, Abhd16a, Abhd17a, Abhd17c, Abhd2, Abhd3, Abhd5, Abhd6, Abi2,
Abi3, Abitram, Abl2, Ablim1, Ablim3, Abracl, Abraxas2, Abt1, Abtb1, Acaa2, Acaca, Acacb, Acad10, Acad11, Acad8, Acad9, Acadm, Acads, Acadsb, Acap3, Acat1, Acat2, Dap, Acbd3, Acbd4, Acbd5,
Acbd6, Accs, Acd, Acin1, Ackr3, Ackr4, Ackr5, Acly, Aco1, Aco2, Acot1, Acot12, Acot13, Acot2, Acot9, Acox2, Acox3, Acp1, Acp2, Acp3, Acp5, Acsf2, Acsf3, Acsl1, Acsl3,
Acss1, Acss2, Acss3, Actc1, Actg1, Actn2, Actn4, Actr10, Actr1a, Actr1b, Actr2, Actr2-ps1, Actr8, Acvr1, Acvr1c, Acvrl1, Acy3, Acyp1, Adam10, Adam15, Adam1a, Adam6, Adam9, Adamts1, Adamts10,
Adamts12, Adamts4, Adamts5, Adamts7, Adamts8, Adamts9, Adap2, Adar, Adarb1, Adck2, Adck5, Adcy10, Adcy6, Add3, Adgra3, Adgre1, Adgrf5, Adgrg1, Adgrl1, Adgrl4, Adgrv1, Adh1-ps1, Adh1c, Adh4, Adh7,
Adhfe1, Adi1, Adm, Adnp, Adnp2, Adora1, Adora2a, Adora2b, Adpgk, Adprs, Adra1b, Adra2b, Adrb2, Adsl, Adss1, Aebp2, Aen, Afap1l1, Afdn, Aff4, Afg2a, Afg2b, Afm, Afmid, Afp,
Aftph, Aga, Agap1, Agfg1, Agfg2, Aggf1, Agl, Agmat, Agmo, Ago1, Ago2, Agpat1, Agpat2, Agpat3, Agpat4, Agps, Agrn, Agtpbp1, Agtr1a, Agtrap, Agxt, Ahctf1, Ahcy, Ahcyl1, Ahnak,
Ahsp, AI837181, Aif1, Aig1, Aimp1, Aimp2, Ajuba, Ak2, AK3L2-PS, Ak4, Ak6, Akap1, Akap12, Akap13, Akap17a, Akap5, Akap7, Akap8, Akap8l, Akip1, Akirin1, Akirin2, Akr1b1, Akr1c12, Akr1c14,
Akr1c19, Akr1c3, Akr1c8, Akr1d1, Akr7a3, AKR7A5, Akt1, Aktip, Alad, Alas1, Alas2, Albfm1, Aldh1a3, Aldh1b1, Aldh1l1, Aldh1l2, Aldh2, Aldh3a2, Aldh4a1, Aldh5a1, Aldh6a1, Aldh9a1, Aldoa, Alg10, Alg12,
Alg14, Alg2, Alg5, Alg9, Alkbh1, Alkbh2, Alkbh4, Alkbh7, Aloxe3, Alpl, Als2cl, Alyref, Amacr, Ambra1, Amdhd2, Amigo1, Amigo2, Amigo3, Ammecr1l, Amn1, Amot, Amotl1, Amotl2, Ampd1, Ampd2,
Amt, Amy1, Amz2, Anapc1, Anapc11, Anapc16, Anapc2, Anapc4, Anapc5, Ang, Angpt2, Angptl3, Angptl4, Angptl6, Ankh, Ankmy2, Ankrd1, Ankrd10, Ankrd11, Ankrd13c, Ankrd24, Ankrd27, Ankrd33b, Ankrd37, Ankrd44,
Ankrd46, Ankrd49, Ankrd50, Ankrd54, Anks1a, Anks3, Anks4b, Ankzf1, Ano1, Ano10, Ano7, Ano9, Anp32a, Anp32b, Anpep, Antkmt, Antxr2, Anxa1, Anxa3, Anxa4, Anxa5, Anxa6, Anxa7, Dao, Aoc1, Aopep,
Aox4, Ap1ar, Ap1s1, Ap1s2, Ap1s3, Ap2a2, Ap2m1, Ap2s1, Ap3m1, Ap3s2, Ap4s1, Ap5m1, Apaf1, Apba3, Apbb2, Apbb3, Apex1, Aph1a, Api5, Apip, Apln, Aplnr, Aplp1, Aplp2, Apmap,
Apoa2, Apoa5, Apoc2, Apol11a, Apol7a, Apol9a, Apom, Apon, Apool, Appbp2, Appl1, Appl2, Aprt, Aqp1, Aqp11, Aqp7, Aqp9, Araf, Arap1, Arb2a, Arel1, Arf2, Arf3, Arf6, Arfgap3,
Arfip2, Por, Arfrp1, Arglu1, Arhgap12, Arhgap18, Arhgap23, Arhgap24, Arhgap26, Arhgap27, Arhgap28, Arhgap35, Arhgap42, Arhgap45, Arhgdia, Arhgdib, Arhgef1, Arhgef10, Arhgef15, Arhgef18, Arhgef19, Arhgef2, Arhgef26, Arhgef28, Arhgef3, Arhgef40,
Arid1a, Arid2, Arid4a, Arid5a, Arid5b, Arih1, Arih2, Arl13b, Arl14ep, Arl15, Arl16, Arl2bp, Arl4a, Arl5a, Arl5c, Arl6, Arl6ip1, Arl6ip4, Arl6ip5, Arln, Armc1, Armc10, Armc5, Armc6, Armc9,
Armcx1, Armcx3, Armcx4, Arpin, Arpp19, Arrb1, Arrb2, Arrdc1, Arrdc2, Arrdc4, Arsa, Arsb, Arsg, Arsk, Art3, Arv1, Arvcf, As3mt, Asb5, Ascc2, Ascc3, Ascl2, Asgr2, Ash1l, Ash2l,
Asl, Asns, Aspdh, Asph, Asxl1, Asxl2, Atad3a, Tat, Atf1, Atf3, Atf4, Atf5, Atf6, Atf7ip, Atg101, Atg12, Atg13, Atg14, Atg2a, Atg4b, Atg4d, Atg9a, Atl3, Atmin, Atoh8,
Atosb, Atox1, Atp10d, Atp11a, Atp11c, Atp13a5, Atp1b1, Atp2a2, Atp2c1, Atp6ap1l, Atp6ap2, Atp6v0a2, Atp6v0e2, Atp6v1a, Atp6v1b2, Atp6v1c1, Atp6v1d, Atp8a1, Atp8b1, Atp8b4, Atp9a, Atpaf1, Atrn, Atrnl1, Atrx,
Atxn2, Atxn7, Atxn7l1, Aup1, Aurka, Avl9, Avpr1a, Awat1, Axl, AY036118, Azgp1, Azin1, Azin2, B2m, B3galnt1, B3galt4, B3galt6, B3gat3, B3glct, B4galnt1, B4galt1, B4galt5, B4galt6, Baat, Babam1,
Babam2, Bace1, Bad, Bag2, Bag5, Bahd1, Baiap2, Baiap2l1, Bambi, Bap1, Batf, Batf2, Baz1a, Baz1b, Bbox1, Bbs1, Bbs2, Bbs4, Bbs5, Bbs7, Bbs9, Bcam, Bcap31, Bcar3, Bcas3,
Bcat1, Bccip, Bche, Bckdha, Bckdk, Bcl10, BCL2A1A, Bcl2l1, Bcl2l11, Bcl2l12, Bcl2l2, Bcl3, Bcl6, Bcl6b, Bcl7b, Bcl9l, Bclaf1, Bclaf3, Bcor, Bcorl1, Bcr, Bcs1l, Bdh1, Bdp1, Becn1,
Bet1l, Bfar, Bhlhe40, Bhlhe41, Bhmt2, Bin1, Birc2, Bkgd, Blcap, Blm, Bloc1s2, Bloc1s4, Bloc1s6, Bltp1, Bltp2, Bltp3a, Blvra, Blzf1, Bmal1, Bmerb1, Bmf, Bmp2k, Bmp5, Bmp6, Bmp8a,
Bmper, Bmpr1a, Bms1, Bmyc, Bnip1, Bnip3, Bnip3l, Bod1, Bop1, Borcs7, Borcs8, Bphl, Bptf, Brat1, Brca1, Brcc3, Brcc3-ps7, Brd10, Brd3, Brd8, Brf2, Bri3, Brix1, Brox, Brwd1,
Brwd3, Bscl2, Bsg, Bspry, Bst2, Btaf1, Btbd10, Btbd2, Btbd3, Btbd6, Btbd9, Btc, Btd, Btg1, Btg2, Btg3, Bub3, Bud13, Bud23, Bud31, Bysl, Bzw1, Bzw2, C10h17orf58, C10h17orf75,
C10h1orf35, C11h21orf91, C12h12orf76, C130050O18Rikl, C13h1orf115, C13h1orf21, C13h1orf74, C15h14orf119, C15h14orf93, C17h7orf25, C18h5orf63, C19h19orf53, C1h10orf143, C1h11orf58, C1h16orf54, C1h19orf12, C1h19orf47, C1h19orf48, C1h6orf120, C1qa, C1qb, C1qbp, C1qc, C1qtnf1, C1qtnf2,
C1qtnf5, C1rl, C20h6orf136, C20h6orf89, C2cd2, C2cd2l, C2cd5, C2h1orf162, C2h1orf52, C2h4orf33, C3h11orf96, C4h2orf42, C4h2orf68, C5ar1, C5h1orf122, C5h1orf174, C5h1orf210, C5h1orf50, C5l1, C7h19orf25, C7h8orf33, C8b, C8h11orf52, C8h11orf65, C8h11orf71,
C9orf72, Ca14, Ca2, Ca3, Ca4, Ca5a, Ca5b, Ca7, Ca8, Cabin1, Cables1, Cabp1, Cacna1d, Cacnb2, Cactin, Cacul1, Calcb, Calcrl, Calhm2, Calhm6, Calm1, Calml4, Calu, Camk2d, Camlg,
Camsap1, Camsap2, Camsap3, Camta1, Camta2, Cand1, Cant1, Canx, Capn1, Capn2, Capn5, Capn7, Caprin1, Card10, Card14, Card19, Carf, Carhsp1, Carm1, Cars1, Cars2, Cask, Casp12, Casp2, Casp3,
Casp4, Casp6, Casp7, Casp8ap2, Casp9, Casz1, Cav2, Cavin2, Cavin3, Cbfa2t2, Cbll1, CBM2, Cbr4, Cbx1, Cbx2, Cbx6, Cbx8, Cby1, Cc2d1a, Cc2d1b, Cc2d2a, Ccar1, Ccdc107, Ccdc112, Ccdc117,
Ccdc120, Ccdc125, Ccdc137, Ccdc149, Ccdc17, Ccdc174, Ccdc180, Ccdc186, Ccdc25, Ccdc28a, Ccdc28b, Ccdc3, Ccdc32, Ccdc34, Ccdc43, Ccdc59, Ccdc66, Ccdc68, Ccdc71, Ccdc80, Ccdc85c, Ccdc86, Ccdc97, Ccl17, Ccl19,
Ccl20, Ccl21, Ccl24, Ccl26, Ccl3, Ccl4, Ccl7, Ccn1, Ccn2, Ccnb1, Ccnc, Ccnd1, Ccne1, Ccng1, Ccng2, Ccnh, Ccni, Ccnk, Ccnl2, Ccno, Ccnq, Ccnt2, Ccny, Ccp110, Ccpg1,
Ccr1, Ccr5, Ccrl2, Cct3, Cct4, Cct5, Cct6a, Cct8, Cd14, Cd163, Cd180, Cd1d1, Cd200, Cd24, Cd2bp2, Cd320, Cd38, Cd4, Cd40lg, Cd44, Cd47, Cd48, Cd53, Cd55, Cd59b,
Cd5l, Cd68, Cd69, Cd79b, Cd81, Cd82, Cd83, Cd86, Cd93, Cd99l2, Cdadc1, Cdc14a, Cdc20, Cdc23, Cdc26, Cdc27, Cdc34, Cdc37l1, Cdc42, Cdc42bpb, Cdc42ep1, Cdc42ep2, Cdc42ep3, Cdc42ep4, Cdc42ep5,
Cdc42se1, Cdc50b, Cdc73, Cdca4, Cdca5l1, Cdca7, Cdh11, Cdip1, Cdipt, Cdk10, Cdk12, Cdk13, Cdk17, Cdk18, Cdk19, Cdk2, Cdk20, Cdk2ap1, Cdk2ap2, Cdk5, Cdk5rap3, Cdkl2, Cdkl4, Cdkl5, Cdkn1a,
Cdkn1c, Cdkn2aip, Cdkn2c, Cdkn3, Cdo1, Cdr2, Cdv3, Cdyl, Cdyl2, Ceacam1, Cebpb, Cebpd, Cebpz, Cela1, Cemip, Cemip2, Cenatac, Cenpf, Cenpl, Cenpm, Cenpq, Cenpt, Cep120, Cep15, Cep152,
Cep164, Cep170, Cep19, Cep250, Cep41, Cep44, Cep57, Cep57l1, Cep68, Cep85, Cep95, Cerk, Cers6, Cert1, Ces1e, Cetn2, Cfap20, Cfap298, Cfap410, Cfdp1, Cfhr4, Cflar, CGCT, Cgn, Cgnl1,
Cgref1, Cgrrf1, Ch25h, Chac1, Champ1, Chchd10, Chchd3, Chchd5, Chd1, Chd2, Chd3, Chd4, Chd6, Chd7, Chd9, Chdh, Chek2, Cherp, Chi3l1, Chic2, Chka, Ckb, Chm, Chmp1b, Chmp2a,
Chmp3, Chmp6, Chn2, Chodl, Chordc1, Chpf2, Chpt1, Chrac1, Chrd, Chtf8, Chuk, Ciao2a, Ciao2b, Ciapin1, Cibar1, Cideb, Cidec, Ciita, Cilk1, Cinp, Cipc, Cirbp, Cisd3, Cish, Cited2,
Ciz1, Cklf, Cks1b, Clasp1, Clcn3, Clcn5, Clcn6, Cldn12, Cldn14, Cldn25, Cldn3, Cldnd1, Clec10a, Clec11a, Clec14a, Clec1b, Clec4a1, Clec4a3, Clec4f, Clec7a, Clic1, Clic4, Clip2, Cln3, Cln5,
Cln6, Cln8, Clns1a, Clock, Clptm1l, Clpx, Clstn1, Cltb, Clu, Clybl, Cmas, Cmbl, Cmpk1, Cmpk2, Cmtm3, Cnbd2, Cnbp, Cndp1, Cndp2, Cnih1, Cnih4, Cnksr1, Cnksr3, Cnn2, Cnn3,
Cnnm2, Cnnm3, Cnot11, Cnot4, Cnot6, Cnot6l, Cnot9, Cnpl, Cnppd1, Cnpy2, Cnpy3, Cnpy4, Cnrip1, Cnst, Cntn5, Coa4, Coa5, Coa7, Coasy, Cobl, Cobll1, Cog2, Cog7, Cog8, Col12a1,
Col13a1, Col14a1, Col18a1, Col1a1, Col1a2, Col3a1, Col4a2, Col4a3, Col4a5, Col5a1, Col5a2, Col6a1, Col6a2, Colec11, Colgalt1, Commd1, Commd4, Commd6, Commd8, Cop1, Copg1, Copg2, Coprs, Cops2, Cops3,
Cops9, Copz1, Copz2, Coq10a, Coq10b, Coq8a, Coq8b, Corin, Coro1a, Coro7, Cotl1, Cox15, Cox16, COX20B, Cox7a2l, Coxfa4l3, Cpd, Cpe, Cped1, Cpne3, Cpne8, Cpped1, Cpq, Cpsf1, Cpsf2,
Cpsf4, Cpsf7, Cpt1a, Cpt1b, Cpt2, Cptp, Cr1l, Crb3, Crbn, Crcp, Creb3, Creb3l3, Creb5, Crebbp, Crebl2, Crebrf, Crebzf, Creg1, Creld1, Crem, Crim1, Crip2, Crlf2, Crls1, Crnkl1,
Crppa, Cry1, Cry2, Crybg2, Crybg3, Cryl1, Cryz, Csad, Csf1r, Csf2rb, Csf3r, Csgalnact2, Csk, Csnk1a1, Csnk1d, Csnk1e, Csnk1g2, Csnk1g3, Csnk2a1, Csnk2a2, Csrnp1, Csrnp3, Csrp2, Cst3, Cst7,
Cstf1, Cstf2, Cstf2t, Cstf3, Ctbp1, Ctc1, Ctcf, Ctdsp1, Ctdsp2, Ctdspl, Ctf1, Ctla2a, Ctnna2, Ctnna3, Ctnnal1, Ctnnb1, Ctnnbip1, Ctnnbl1, Ctps1, Ctps2, Ctsa, Ctsc, Ctsd, Ctsf, Ctsh,
Ctsl, Ctss, Cttn, Cttnbp2nl, Ctu2, Cuedc2, Cul1, Cul2, Cul3, Cul5, Cuta, Cutal, Cutc, Cux1, Cwc22, Cwf19l2, Cx3cl1, Cxadr, Cxcl1, Cxcl10, Cxcl11, Cxcl12, Cxcl13, Cxcl14, Cxcl16,
Cxcl2, Cxcl3, Cxcl6, Cxcl9, Cxcr2, Cxcr4, Cxcr5, Cxhxorf38, Cxxc1, Cxxc5, Cyb561a3, Cyb561d2, Cyb5a, Cyb5b, Cyb5r3, Cyb5r4, Cybb, Cyfip2, Cygb, Cyld, Cyp17a1, Cyp1a2, Cyp20a1, Cyp26a1, Cyp26b1,
Cyp27a1, Cyp27b1, Cyp2a1, Cyp2a2, Cyp2b3, Cyp2c23, Cyp2d3, Cyp2d4, Cyp2e1, Cyp2f4, Cyp2j10, Cyp2j3, Cyp2j4, Cyp2t1, Cyp2u1, Cyp39a1, Cyp3a18, Cyp3a2, Cyp4b1, Cyp4f1, Cyp4f17, Cyp4f4, Cyp4f6, Cyp4v3, Cyp7a1,
Cyp7b1, Cyp8b1, Cyria, Cystm1, Cyth2, Cyth3, Cyyr1, D2hgdh, Daam1, Dab1, Dab2, Dab2ip, Dach1, Dact2, Dag1, Daglb, Dap3, Dapk1, Dapk2, Dapk3, Dars2, Daxx, Dbp, Dbr1, Dcaf11,
Dcaf17, Dcaf6, Dcaf7, Dcaf8, Dck, Dclre1a, Dclre1b, Dcp2, Dcph1, Dcps, Dctn1, Dctn4, Dctn5, Dcun1d2, Dcun1d4, Dcun1d5, Dcxr, Ddah1, Ddb2, Ddc, Ddhd2, Ddi2, Ddias, Ddit3, Ddit4,
Ddost, Ddrgk1, Ddx1, Ddx10, Ddx17, Ddx18, Ddx19b, Ddx20, Ddx21, Ddx23, Ddx27, Ddx28, Ddx31, Ddx39a, Ddx39b, Ddx3x, Ddx3x-ps1, Ddx42, Ddx47, Ddx49, Ddx5, Ddx50, Ddx51, Ddx52, Ddx55,
Ddx60, Decr1, Decr2, Dedd, Dedd2, Def8, Cdk4, Degs1, DENN2B, Dennd1a, Dennd1b, Dennd2a, Dennd2c, Dennd2d, Dennd5a, Dennd6a, Depdc1b, Depdc5, Depdc7, Deptor, Dera, Desi2, Det1, Dffa, Dgcr8,
Dgka, Dgkd, Dgkh, Dgkq, Dgkz, Dglucy, Dhfr, Dhrs1, Dhrs13, Dhrs3, Dhrs4, Dhtkd1, Dhx16, Dhx30, Dhx36, Dhx37, Dhx38, Dhx40, Dhx58, Diablo, Dicer1, Dido1, Dimt1, Dio1, Dio3,
Dipk1c, Dipk2a, Dkc1, Dkk3, Dlg3, Dlgap4, Dll1, Dmac2l, Dmgdh, Dmpk, Dmtn, Dnaaf10, Dnaaf5, Dnaaf9, Dnaja4, Dnajb1, Dnajb11, Dnajb12, Dnajb14, Dnajb4, Dnajb5, Dnajc10, Dnajc11, Dnajc12, Dnajc14,
Dnajc17, Dnajc18, Dnajc19, Dnajc2, Dnajc21, Dnajc22, Dnajc4, Dnajc7, Dnajc9, Dnase1l1, Dnase1l3, Dnase2, Dnase2b, Dnlz, Dnm1l, Dnmbp, Dnmt1, Dnmt3a, Dock5, Dock6, Dock8, Dock9, Dok1, Dolk, Donson,
Dop1b, Dot1l, Dpagt1, Dpf3, Dph3, Dph5, Dpm1, Dpp4, Dpp7, Dpp8, Dpt, Dpy19l1, Dpy19l3, Dpy19l4, Dpy30, Dpyd, Dpys, Dpysl2, Dram1, Dram2, Drgx, Drosha, Dsc2, Dscc1, DSG1A,
Dspp, Dstl1, Dtd1, Dtd2, Dtnbp1, Dtwd2, Dtx3l, Dus1l, Dus4l, Dusp1, Dusp10, Dusp14, Dusp19, Dusp5, Dusp6, Dusp7, Dusp8, Dvl1, Dym, Dynll2, DYNLT1A, Dynlt2b, Dynlt3, Dyrk2, E2f4,
E2f5, E2f6, Eaf1, Eapp, Ebag9, Ebi3, Ecd, Ech1, Echdc2, Echdc3, Eci2, Eci3, Ecpas, Ecscr, Ect2, Edc3, Edc4, Edem2, Edn1, Ednra, Ednrb, Eea1, Eed, Eef1akmt2, Eef1b2,
Eef1d, Eef1e1, Eef2k, Eeig1, Eeig2, Efcab7, Efhd1, Efhd2, Efna1, Efna5, Egfl7, Egln1, Egln2, Egr1, Egr2, Ehbp1, Ehbp1l1, Ehd3, Ehd4, Lbp, Ehhadh, Ehmt2, Ei24, Eid1, Eid2, Eif1-ps3,
Eif1a, Eif1ax, Eif1b, Eif2a, Eif2ak1, Eif2ak2, Eif2ak3, Eif2ak4, Eif2b1, Eif2b3, Eif2b4, Eif2b5, Eif2s1, Eif2s2, Eif3a, Eif3b, Eif3c, Eif3d, Eif3g, Eif3i, EIF3J1, Eif3l, Eif3m, Eif4a3, Eif4e2,
Eif4e3, Eif4ebp1, Eif4ebp2, Eif4ebp3, Eif4g2, Eif4h, Eif5a, Eif5b, Eif6, Eipr1, Elac2, Elapor1, Elavl1, Elf1, Elf2, Elf3, Ell2, Elmo3, Eloc, Elof1, Elovl1, Elovl2, Elovl5, Elovl6, Elp4,
Elp5, Elp6, Emc1, Emc10, Emc6, Emc8, Emc9, Emcn, Emg1, Emilin1, Eml4, Emp1, Emp2, Emp3, Enc1, Endov, Enox2, Enpp1, Enpp2, Enpp3, Enpp4, Enpp5, Ensa, Entpd4, Entpd5,
Entrep1, Eogt, Eola1, Epb41, Epb41l1, Epb41l5, Epc1, Epc2, Epcam, Epg5, Epha4, Ephb4, Ephb6, Epm2aip1, Epn1, Epn2, Eprs1, Eps15, Eps15l1, Eps8l2, Erbb3, Erc1, Ercc6, Ercc8, Erg,
Ergic3, Erh, Eri2, Erlec1, Erlin1, Ermp1, Ero1a, Ero1b, Erp44, Esam, Esd, Esf1, Etf1, Etfdh, Etnk1, Etnk2, Ets2, Etv1, Etv3, Etv5, Etv6, Eva1a, Eva1b, Evi2a, Evi2b,
Evi5, Exd2, Exo5, Exoc2, Exoc3, Exoc3l2, Exoc6, Exoc6b, Exosc1, Exosc10, Exosc2, Exosc4, Exosc5, Exosc7, Exph5, Ext2, Extl1, Extl2, Eya2, Ezh1, Ezh2, Ezr, F8, F8a1, F9,
Faap20, Fabp12, Fabp3, Fabp4, Fabp5, Fabp7, Fads1, Fads2, Faf2, Fahd1, Fam107b, Fam110b, Fam110c, Fam117a, Fam117b, Fam120b, Fam124a, Fam135a, Fam13b, Fam149a, FAM149B, Fam151b, Fam167b, Fam168a, Fam168b,
Fam171a1, Fam171b, Fam174c, FAM177A, Fam180a, Fam184a, Fam193a, Fam193b, Fam204a, Fam20b, Fam20c, Fam216a, Fam220a, Fam222b, Fam234a, Fam241b, Fam32a, Fam3a, Fam43a, Fam53b, Fam72a, Fam76b, Fam8a1, Fam98a, Fam98c,
Fance, Farsa, Farsb, Fasn, Fastk, Fastkd2, Fat1, Fblim1, Fbln5, Fbn1, Fbp1, Fbrsl1, Fbxl12, Fbxl17l1, Fbxl3, Fbxl4, Fbxl5, Fbxl6, Fbxo21, Fbxo22, Fbxo27, Fbxo28, Fbxo30, Fbxo32, Fbxo34,
Fbxo38, Fbxo4, Fbxo46, Fbxo5, Fbxo6, Fbxo9, Fbxw11, Fbxw17, Fbxw2, Fbxw5, Fbxw7, Fcf1, Fcgr2b, Fcgrt, Fchsd2, Fcmr, Fcna, Fcsk, Fdft1, Fdx2, Fdxr, Fech, Fem1c, Fen1, Fer,
Fer1l5, Fermt2, Ferry3, Fez2, Fga, Fgd4, Fgd5, Fgf1, Fgf23, Fgfr1op2, Fgfr2, Fgfr3, Fgl2, Fh, Fhip1b, Fhip2a, Fhl2, Fhod1, Fig4, Filip1l, Fip1l1, Fitm2, Fiz1, Fjx1, Fkbp11,
Fkbp1a, Fkbp2, Fkbp4, Fkbp8, Fkbp9, Fkbpl, Fkrp, Fktn, Flad1, Flcn, Flii, Flot2, Flrt2, Flrt3, Flt1, Flvcr2, Flywch1, Fmnl1, Fmnl2, Fmo1, Fmo4, Fmo5, Fn3k, Fn3krp, Fnbp4,
Fndc3a, Fndc3b, Fndc4, Fnip1, Fnta, Pfas, Folr2, Fosl1, Fosl2, Foxa1, Foxa2, Foxh1, Foxm1, Foxn3, Foxo1, Foxo3, Foxp1, Foxq1, Foxs1, Fpgs, Fra10ac1, Frat2, Frk, Frmd4b, Frmd6, Frrs1,
Fryl, Fsaf1, Fsd1l, Fstl1, Ftcd, Ftsj3, Fubp1, Fuca1, Fuca2, Fundc1, Fundc2, Furin, Fut4, FVIS1, Fxr1, Fxyd1, Fxyd2, Fxyd6, Fyb1, Fyco1, Fzd4, Fzd6, G0s2, G3bp1, G3bp2,
G6pc2, G6pc3, Gaa, Gab1, Gabbr1, Gabpa, Gabpb1, Gad1, Gadd45a, Gadd45b, Gadd45g, Gadd45gip1, Galc, Galk1, Galk2, Galm, Galnt1, Galnt11, Galnt2, Galnt4, Galt, Gamt, Ganab, Ganc, Gar1,
Gart, Gas2l1, Gas2l3, Gas5, Gask1b, Gata4, Gatad2a, Gatb, Gatc, Gatm, Gba1, Gba2, Gbp2, Gbp7, Gca, Gcc2, Gcdh, Gcgr, Gch1, Gchfr, Gck, Gclc, Gclm, Gcnt1, Gcnt2,
Gcnt3, Gcnt4, Gcsh, Gdap2, Gde1, Gdf11, Gdi1, Gemin4, Gemin6, Gemin7, Get1, Get4, Gfap, Gfm1, Gfod2, Gfpt2, Gfra3, Gfus, Gga2, Gga3, Ggact, Ggct, Ggcx, Ggh, Ggnbp2,
Ggta1, Ghitm, Ghrl, Gid4, Gigyf2, Gin1, Ginm1, Giot1, Gipc1, Gipc3, Git2, Gjb1, Gjb2, Gjd3, Gkap1, Gla, Glb1, Gldc, Gle1, Glg1, Glipr1, Glmp, Glo1, Glod4, Glrx,
Glrx3, Gls2, Gls, Glt1d1, Glt8d1, Glud1, Glyat, Glyatl2, Glyctk, GM10125, GM10698, GM13377, GM14744, GM20498, GM20517, GM44505, GM50478, GM7935, GM9833, Gmcl1, Gmfb, Gmip, Gmnn, Gmppa, Gmppb, Gmpr2,
Gmps, Gna11, Gna12, Gna14, Gnai2, Gnai3, Gnat1, Gnb5, Gne, Gng10, Gng12, Gng2, Gngt2, Gnl2, Gnl3, Gnpat, Gnpda1, Gnptab, Gnptg, Gns, Golga5, Golgb1, Golim4, Golm1, Golph3l,
Golt1b, Gorab, Gosr1, Gpam, Gpat4, Gpatch11, Gpatch4, Gpatch8, Gpcpd1, Gpd1l, Gpd2, Gphra, Gpld1, Gpm6a, Gpm6b, Gpn2, Gpn3, Gpr107, Gpr108, Gpr137b, Gpr146, Gpr155, Gpr180, Gpr19, Gpr4,
Gpr68, Gpr83, Gprasp2, Gprasp3, Gprc5a, Gprc5c, Gps1, Gps2, Gpsm2, Gpsm3, Gpt, Gpt2, Gpx3, Gpx7, Gramd2b, Gramd4, Grb14, Grb7, Grem1, Grem2, Grhl1, Grhpr, Gripap1, Grk5, Grk6,
Grn, Grsf1, Grtp1, Grwd1, Gsdmd, Gse1, Gsk3b, Gskip, Gspt2, Gsr, Gss, Gstcd, Gstm2, Gsta4, Gstm3, Gstm4, Gstm7, Gsto1, Gstp1, Gstt2, Gstz1, Gtf2e1, Gtf2f1, Gtf2f2, Gtf2h1, Gtf2h2,
Gtf2h3, Gtf2h5, Gtf2i, Gtf3c2, Gtf3c5, Gtpbp1, Gtpbp3, Gtpbp4, Gtse1, Gucd1, Gucy1a1, Gucy1b1, Gucy1b2, Gucy2c, Gulo, Gulp1, Gusb, Gyg1, Gzf1, H1f0, H1f6, H2al2l, H2AW, H2ax, H2BU2,
H3c1, H4cl1, H6pd, Haao, Habp4, Hacd1, Hacd3, Hace1, Hacl2, Hadha, Hadhb, Hagh, Hamp, HAND2OS1, Hao1, Hao2, Hap1, Hars1, Hars2, Haus6, Havcr1, Hbegf, Hbp1, Hccs, Hcfc2,
Hcls1, Hdac11, Hdac3, Hdac4, Hdac6, Hddc3, Hdgf, Hdgfl3, Hdhd2, Hdhd3, Hdip1, Heatr1, Heatr3, Heatr4, Heatr5a, Heatr5b, Heatr6, Hectd1, Hectd2, Hectd3, Hecw2, Heg1, Helq, Helz2, Hemgn,
Heph, Herc1, Herc2, Herc3, Herc4, Herc6, Herpud1, Hes1, Hes2, Hes6, Hexa, Hexb, Hexim1, Hexim2, Hfe, Hgfac, Hgh1, Hgs, Hgsnat, Hhex, Hibadh, Hibch, Hid1, Hif1a, Higd1a,
Hinfp, Hip1, Hip1r, Hipk1, Hirip3, Hivep1, Hivep2, Hjv, Hk1, Hk2, Hlcs, Hltf, Hmbs, Hmces, Hmcn1, Hmg20b, HMGB1-PS7, Hmgcl, Hmgcr, Hmgcs1, Hmox1, Hmox2, Hmx1, Hnf1a, Hnf1b,
Hnf4a, Hnrnpa0, Hnrnpa1, Hnrnpa2b1, Hnrnpa3, Hnrnpd, Hnrnpdl, Hnrnpf, Hnrnph1, Hnrnpu, Hnrnpul1, Hoga1, Homer1, Hook1, Hook3, Hp1bp3, Hpcal1, Hpn, Hps1, Hps3, Hps4, Hps6, Hpse, Hrk, Hs3st1,
Hsbp1, Hscb, Hsd17b10, Hsd17b11, Hsd17b12, Hsd17b13, Hsd17b2, Hsd3b7, Hsdl1, Hsf1, Hsh2d, Hspa14, Hspa1a, Hspa4, Hspa4l, Hspb6, Hspb8, Hspbap1, Hspbp1, Htatip2, Htra1, Hus1, Hyal2, Hyal3, Hycc2,
Hyi, Hykk, Hyou1, Iah1, Iars1, Iars2, Ibtk, Ica1, Icam1, Icam2, Icmt, Icos, Icoslg, Id3, Id4, Ide, Idh1, Idh2, Idh3g, Idi1, Idnk, Ids, Idua, Ier2, Ier3,
Ier5, Iffo1, Iffo2, Ifgga2l1, IFI211, Ifi27l2a, Ifi30, Ifi44, Ifi44l, Ifih1, Ifit1, Ifit2, Ifit3, Ifitm2, Ifitm3, Ifnar1, Ifnar2, Ifngr2, Ifnlr1, Ifrd1, Ifrd2, Ift122, Ift140, Ift172, Ift20,
Ift27, Ift46, Ift52, Ift54, Ift57, Ift70b, Ift74, Ift81, Ift88, Iftap, Igf2bp1, Igf2bp3, Igf2r, Igfals, Igfbp1, Igfbp2, Igfbp3, Igfbp7, IGHM, Ighmbp2, Igip, Iglc1, Igll2, Igsf23, Igsf6,
Igtp, Ikbip, Ikbkb, Ikzf5, Il10, Il10rb, Il13ra2, Il15, Il17ra, Il18bp, Il1a, Il1b, Il1r1, Il1r2, Il1rap, Il1rn, Il2ra, Il2rg, Il33, Il34, Il4r, Il6, Il6r, Il6st, Il7,
Il7r, Ildr2, Ilf2, Imp3, Impa1, Impdh2, Inava, INF2Q, Ing1, Ing2, Ing3, Ing4, Inhba, Inhbb, Inhbc, Inhbe, Inip, Ino80, Ino80c, Inpp1, Inpp5a, Inpp5k, Inppl1, Insig1, Insig2,
Insl6, Insrr, Ints1, Ints10, Ints14, Ints2, Ints6, Ints6l, Invs, Ip6k1, Ip6k2, Ipmk, Ipo11, Ipo13, Ipo4, Ipo5, Ipo7, Ipp, Iqgap2, IQSCHFP, Iqsec1, Iqub, Irak1, Irak1bp1, Irak2,
Irak3, Ireb2, Irf1, Irf2bp1, Irf2bp2, Irf3, Irf6, Irf7, Irf9, IRGM1, Irgm2, Irgq, Irs1, Irs2, Isg15, Isg20, Islr, Isoc1, Isoc2a, Isoc2b, Ist1, Itfg2, Itga1, Itga6, Itga7,
Itga9, Itgal, Itgax, Itgb1, Itgb1bp1, Itgb1bp2, Itgb2, Itgb3, Itgb5, Itgbl1, Itm2b, Itm2c, Itpa, Itpk1, Itpkc, Itpr2, Itsn1, Ivd, Ivns1abp, Iws1, Iyd, Jade1, Jade3, Jag1, Jagn1,
Jak2, Jak3, Jam2, Jam3, Jarid2, Jmjd1c, Jmjd6, Jmjd8, Josd2, Jpt1, Jrk, Jun, Junb, Jund, Jup, Kalrn, Kank2, Kat14, Kat2b, Kat5, Kat7, Katna1, Katnb1, Katnbl1, Kbtbd2,
Kbtbd3, Kbtbd4, Kcne4, Kcnh1, Rerg, Elk3, Kcnj14, Kcnj8, Kcnk3, Kcnk5, Kcns3, Kctd10, Kctd13, Kctd15, Kctd2, Kctd5, Kdelr1, Kdelr2, Kdelr3, Kdm1a, Kdm1b, Kdm2a, Kdm2b, Kdm3a, Kdm5a,
Kdm5b, Kdm5c, Kdm8, Kdr, Kdsr, Keap1, Kgd4, Khdc4, Khdrbs3, Khnyn, Kiaa1191, Kiaa1958, Kidins220, Kif11, Kif13a, Kif16b, Kif18a, Kif20b, Kif21a, Kif22, Kif26b, Kif3c, Kif5b, Kifap3, Kifc2,
Kin, Kitlg, Klc1, Klc4, Klf10, Klf11, Klf12, Klf13, Klf15, Klf16, Klf2, Klf3, Klf4, Klf5, Klf6, Klf9, Klhdc2, Klhdc3, Klhdc7a, Klhdc8a, Klhl12, Klhl18, Klhl2, Klhl21, Klhl22,
Klhl23, Klhl24, Klhl25, Klhl42, Klk1b3, Klkb1, Klrg1, Klrk1, Kmo, Kmt2c, Kmt2e, Kmt5b, Kmt5c, Kng2, Kpna1, Kpna4, Kpnb1, Krabd3, Kras, Krcc1, Krit1, Krr1, Krt18, Krt19, Krt20,
Krt6c, Krt79, Krtcap2, Ksr1, Kti12, Ktn1, Kyat1, L2hgdh, L3hypdh, L3mbtl2, L3mbtl3, Lage3, Lama2, Lama3, Lama4, Lama5, Lamc1, Lamc2, Lamp1, Lamtor2, Lamtor3, Lamtor4, Lancl1, Lap3, Laptm5,
Large1, Larp1, Larp4b, Lasp1, Lats1, Lats2, Lclat1, Lcmt2, Lcn2, Lcp1, Ldaf1, Ldah, Ldb1, Ldhd, Ldlr, Ldlrad3, Ldlrad4, Ldlrap1, Lemd3, Leng1, Leo1, Lepr, Leprot, Letm1, Letm2,
Lgals2, Lgals3, Lgals3bp, Lgals8, Lgals9, Lgr4, Lgsn, Lhfpl1, Lhfpl2, Lhpp, Lhx2, Lias, Lig3, Lilra5, LILRB4A, Lima1, Limk2, Lims1, Lin37, Lin52, Lin54, Lin7a, Lipa, Lipc, Lipe,
Litaf, Lix1l, Llgl2, Llph, Lman1, Lman2, Lman2l, Lmbr1, Limd1, Lmcd1, Lmf1, Lmna, Lmnb1, Lmnb2, Lmo2, Lmo4, Lmo7, Lmtk2, Lnx2, LOC100361067, LOC100365089, LOC100366216, LOC100909491, LOC100909675, LOC100909729, LOC100909803,
LOC100909928, LOC100909970, LOC100910237, LOC100910286, LOC100910424, LOC100910427, LOC100910558, LOC100911030, LOC100911038, LOC100911221, LOC100911506, LOC100911534, LOC100911553, LOC100911627, LOC100911806, LOC100911914, LOC100911946, LOC100911950, LOC100912002, LOC100912041, LOC100912093, LOC100912143, LOC100912151, LOC100912167, LOC100912202,
LOC100912449, LOC100912469, LOC100912606, LOC100913005, LOC102546432, LOC102546572, LOC102546784, LOC102546843, LOC102546992, LOC102547242, LOC102547700, LOC102547990, LOC102548205, LOC102548267, LOC102548586, LOC102548944, LOC102549203, LOC102549407, LOC102549726, LOC102550246, LOC102550606, LOC102550824, LOC102550999, LOC102551473, LOC102552284,
LOC102552343, LOC102552369, LOC102553541, LOC102553883, LOC102553917, LOC102554026, LOC102554372, LOC102554398, LOC102554481, LOC102554570, LOC102554579, LOC102554630, LOC102554695, LOC102554796, LOC102554883, LOC102555377, LOC102555400, LOC102555503, LOC102555635, LOC102555644, LOC102556004, LOC102557354, LOC102557498, LOC120093628, LOC120102855,
LOC257650, LOC500013, LOC501038, LOC683192, LOC684841, LOC685590, Lonp2, Loxl2, Lpar1, Lpar2, Lpar6, Lpcat1, Lpcat3, Lpgat1, Lpin1, Lpin2, Lpin3, Lpl, Lpxn, Lrat, Lratd2, Lrba, Lrg1, Lrif1, Lrp1,
Lrp11, Lrp12, Lrp2, Lrp3, Lrp5, Lrp6, Lrpap1, Lrpprc, Lrrc14, Lrrc20, Lrrc24, Lrrc28, Lrrc32, Lrrc41, Lrrc42, Lrrc45, Lrrc47, Lrrc4c, Lrrc57, Lrrc59, Lrrc71, Lrrc75a, Lrrc8d, Lrrfip1, Lrrfip2,
Lrrn3, Lrsam1, Lrtm2, Lsg1, Lsm10, Lsm11, Lsm14a, Lsm2, Lsm3, Lsm7, Lsm8, Lsr, Ltbp1, Ltbp4, Ltn1, Lto1, Ltv1, Luc7l1, Luc7l2, Lurap1l, Luzp1, Ly6e, Ly75, Ly86, Ly96,
Lyar, Lynx1, Lypd8l1, Lypla1, Lyplal1, Lyrm1, Lyrm2, Lysmd1, Lysmd2, Lysmd3, Lysmd4, Lyst, Lyve1, Lyz2, Lzic, Lztfl1, Lztr1, Lzts3, Mab21l2, Macf1, Maco1, Macrod1, Macrod2, Macroh2a2, Mad1l1,
Mad2l1bp, Mad2l2, Madd, Maf1, Mafb, Maff, Mafg, Mafk, Maged1, Maged2, Mageh1, Magohb, Magt1, Mak16, Mamdc2, Maml1, Man1a1, Man1b1, Man1c1, Man2a1, Man2b1, Man2c1, Manba, Manea, Maob,
Map1b, Map2k1, Map2k2, Map2k5, Map2k6, Map3k11, Map3k20, Map3k3, Map3k4, Map3k6, Map3k8, Map4k2, Map4k3, Map4k4, Map7d1, Mapk12, Mapk14, Mapk3, Mapk4, Mapk6, Mapk8, Mapk8ip1, Mapk9, Mapkap1, Mapkapk2,
Mapkapk3, Mapre1, Mapre2, Mapre3, Marcks, Mark2, Mark3, Marveld1, Masp2, Mast3, Mast4, Mat1a, Mat2a, Mau2, Mavs, Mbd1, Mbd2, Mbd3l1, Mbd6, Mbl1, Mblac1, Mbnl1, Mbnl2, Mboat1, Mbtps1,
Mcat, Mccc1, Mccc2, Mcee, Mcf2l, Mcfd2, MCHM2, Mcl1, Mcm10, Mcm4, Mcm7, Mcmbp, Mcoln1, Mcoln2, Mcrip2, Mcrs1, Mcts2, Mcub, Mcur1, Mdfic, Mdh1, Mdm2, Mdm4, Mdn1, Me1,
Mea1, Meaf6, Mecom, Med10, Med12, Med13, Med13l, Med17, Med21, Med27, Med6, Med7, Med9, Medag, Mef2c, Mef2d, Meis1, Meis2, Men1, Meox2, Mertk, Mest, Metap1, Mettl13, Mettl14,
Mettl16, Mettl17, Mettl18, Mettl23, Mettl26, Mettl2a, Mettl3, Mettl5, METTL7A1, Mettl9, Mex3c, Mex3d, Mfap3, Mfge8, Mfsd1, Mfsd11, Mfsd12, MFSD14A, Mfsd2a, MFSD4B, Mfsd6, Mgam, Mgat1, Mgat2, Mgat4b
